Gene set: CPC013 SKB 24H-BRD-K93215584-10.0
Species: Homo sapiens
Database: Enrichr library LINCS L1000 Chem Pert
Set type: genes differentially expressed after treatment with a drug or compound
Resource: https://clue.io/

Up-regulated or higher (91):
ACOX1, ADH5, AGA, AIRIM, AKT3, ALDH1L1, ALMS1, AP2B1, APOE, APOOL, ARHGEF3, ARIH1, ARMC6, ASB6, ASF1B, ATF7IP, ATXN2L, AVIL, B3GNT1, B4GALNT1, BATF, BCLAF1, BICD2, CACYBP, CAD,
CARD8, CCNI, CD58, CDC14A, CDC20, CDK13, CDK2, CHI3L1, CHRD, CLDND1, CLEC10A, CLPX, CNOT1, CNPPD1, CPSF7, CRISP3, CRK, DENR, DGCR8, DNAJC9, DNASE1L2, DPT, DSG2, DYRK2, EDDM3B,
ENTPD4, EPHA7, EPRS1, FGFR2, FHL5, FMO3, GALNT3, GART, GGT1, GGTLC1, GOLGA3, GP9, GTPBP8, HEMK1, HEXB, HLF, HNRNPDL, HRAS, KIAA0753, LOXL1, NOP14-AS1, NOTCH1, PMM2, PTK2B, PTPRF,
QPCTL, RAB11B, RPL39L, SH3BP5, SLC2A6, SLC39A4, SND1-IT1, STK10, TIMP3, TMEM50A, TRAPPC3, VPS35L, ZNF813, ZNF814, ZNF816, ZWILCH

Down-regulated or lower (49):
ACD, ADAM17, AKT1, ALDH7A1, APEH, ATG9A, ATP2B3, ATP6V0A1, AURKAIP1, CDC16, CDC27, CDKN2D, CHRNA4, COLGALT2, COPS7B, COPS8, DLEC1, DPF2, FAM234B, GAPDH, GFAP, GMFB, HTR2C, HUS1, IMPDH1,
ITGA2B, KAT8, KLF3-AS1, KRT12, LHCGR, MPZL1, MRM1, NPRL3, NR0B1, NR0B2, NR3C1, NSUN6, PCBD1, PIGB, PLEKHH3, POU4F3, PPP1R7, PREPL, PRKCI, RETREG2, SHTN1, TBC1D1, TIMM17B, TM4SF1
